# Carbidopa (monohydrate)_CFPAC-1

Organism: Homo sapiens
Source: Harmonizome dataset Tahoe Therapeutics Tahoe 100M Perturbation Atlas
Set type: drug perturbation
Association: gene-drug perturbation associations by differential expression of gene following drug perturbation
Measurement: gene expression by RNA-seq

Carbidopa (monohydrate) perturbation in CFPAC-1 cell line (Tahoe Therapeutics)

Increased expression (100):
- IGFBP3 (insulin like growth factor binding protein 3)
- PTMA (prothymosin alpha)
- DTNA (dystrobrevin alpha)
- GRB10 (growth factor receptor bound protein 10)
- LAMB3 (laminin subunit beta 3)
- RBPJ (recombination signal binding protein for immunoglobulin kappa J region)
- UBC (ubiquitin C)
- TANC2 (tetratricopeptide repeat, ankyrin repeat and coiled-coil containing 2)
- EHBP1 (EH domain binding protein 1)
- ELL2 (elongation factor for RNA polymerase II 2)
- F3 (coagulation factor III, tissue factor)
- FUT8 (fucosyltransferase 8)
- MMP7 (matrix metallopeptidase 7)
- HIF1A (hypoxia inducible factor 1 subunit alpha)
- AKAP12 (A-kinase anchoring protein 12)
- FNDC3B (fibronectin type III domain containing 3B)
- AHNAK (AHNAK nucleoprotein)
- PGK1 (phosphoglycerate kinase 1)
- ENO1 (enolase 1)
- TSC22D2 (TSC22 domain family member 2)
- KDM5B (lysine demethylase 5B)
- CXCL8 (C-X-C motif chemokine ligand 8)
- FAM13A (family with sequence similarity 13 member A)
- CCNY (cyclin Y)
- HILPDA (hypoxia inducible lipid droplet associated)
- KMT2C (lysine methyltransferase 2C)
- HLA-A (major histocompatibility complex, class I, A)
- SERPINB1 (serpin family B member 1)
- VIM (vimentin)
- ANKRD11 (ankyrin repeat domain 11)
- H1-0 (H1.0 linker histone)
- BCAT1 (branched chain amino acid transaminase 1)
- NT5C2 (5'-nucleotidase, cytosolic II)
- SCD (stearoyl-CoA desaturase)
- GSK3B (glycogen synthase kinase 3 beta)
- WSB1 (WD repeat and SOCS box containing 1)
- RAB6A (RAB6A, member RAS oncogene family)
- USP3 (ubiquitin specific peptidase 3)
- RIOK3 (RIO kinase 3)
- OGA (O-GlcNAcase)
- SYNE2 (spectrin repeat containing nuclear envelope protein 2)
- HSP90B1 (heat shock protein 90 beta family member 1)
- HSPA5 (heat shock protein family A (Hsp70) member 5)
- DHX15 (DEAH-box helicase 15)
- CP (ceruloplasmin)
- ASPH (aspartate beta-hydroxylase)
- P4HB (prolyl 4-hydroxylase subunit beta)
- NPEPPS (aminopeptidase puromycin sensitive)
- BIRC3 (baculoviral IAP repeat containing 3)
- MAML2 (mastermind like transcriptional coactivator 2)
- UBA6 (ubiquitin like modifier activating enzyme 6)
- PICALM (phosphatidylinositol binding clathrin assembly protein)
- MCU (mitochondrial calcium uniporter)
- DYRK1A (dual specificity tyrosine phosphorylation regulated kinase 1A)
- PLOD2 (procollagen-lysine,2-oxoglutarate 5-dioxygenase 2)
- SEMA4B (semaphorin 4B)
- PDIA6 (protein disulfide isomerase family A member 6)
- INSIG1 (insulin induced gene 1)
- COPA (coat protein complex I subunit alpha)
- TMSB10 (thymosin beta 10)
- GPRC5A (G protein-coupled receptor class C group 5 member A)
- S100A6 (S100 calcium binding protein A6)
- ATP1B1 (ATPase Na+/K+ transporting subunit beta 1)
- HNRNPU (heterogeneous nuclear ribonucleoprotein U)
- RASAL2 (RAS protein activator like 2)
- SEMA3A (semaphorin 3A)
- SRP54 (signal recognition particle 54)
- MEF2A (myocyte enhancer factor 2A)
- SPDYA (speedy/RINGO cell cycle regulator family member A)
- SLC2A1 (solute carrier family 2 member 1)
- PHLDB2 (pleckstrin homology like domain family B member 2)
- PDIA3 (protein disulfide isomerase family A member 3)
- SEC24A (SEC24 homolog A, COPII component)
- NCKAP5 (NCK associated protein 5)
- GPCPD1 (glycerophosphocholine phosphodiesterase 1)
- TRA2A (transformer 2 alpha homolog)
- HUWE1 (HECT, UBA and WWE domain containing E3 ubiquitin protein ligase 1)
- FTH1 (ferritin heavy chain 1)
- CTNNA1 (catenin alpha 1)
- FGFR1 (fibroblast growth factor receptor 1)
- CNOT2 (CCR4-NOT transcription complex subunit 2)
- ATP13A3 (ATPase 13A3)
- RAP1B (RAP1B, member of RAS oncogene family)
- LPP (LIM domain containing preferred translocation partner in lipoma)
- RAB1A (RAB1A, member RAS oncogene family)
- ABCA1 (ATP binding cassette subfamily A member 1)
- FOSL1 (FOS like 1, AP-1 transcription factor subunit)
- TFG (trafficking from ER to golgi regulator)
- GARS1 (glycyl-tRNA synthetase 1)
- SEC23A (SEC23 homolog A, COPII component)
- PDPK1 (3-phosphoinositide dependent protein kinase 1)
- TNS4 (tensin 4)
- MAP1LC3B (microtubule associated protein 1 light chain 3 beta)
- MT1X (metallothionein 1X)
- ADAM9 (ADAM metallopeptidase domain 9)
- HSPG2 (heparan sulfate proteoglycan 2)
- HLA-B (major histocompatibility complex, class I, B)
- FNBP1L (formin binding protein 1 like)
- ZMIZ1 (zinc finger MIZ-type containing 1)
- CDC42BPB (CDC42 binding protein kinase beta)

Decreased expression (100):
GAPDH, MT2A, ITGA2, SPTBN1, ITGB1, RPS2, EIF1, KRT19, NDRG1, SMAD3, RPL19, LAMC2, MACC1, RPL23, PTPN14, ACTG1, CDCP1, RPS6, MYO1E, RPLP1, APOL1, RPL11, ERRFI1, BRD2, ARHGAP5,
SLC5A3, ALCAM, LOC112694756, FTL, EFNA5, TPT1, ANO6, POTEF, LAMA4, RPL37A, COXFA4L3, CLTC, NPM1, MYOF, CTNND1, STAT1, TMSB4X, RPS8, FHIP1A, RPL9, DOCK5, AREG, RPS19, TFPI, HMGA1,
DSG2, RPLP0, DSCAM, APLP2, BACE2, DCBLD2, RERE, RPS3, PFKFB3, SYNRG, MINDY2, RPS29, PNN, MYH9, LAMB1, ELF3, WWTR1, RPL7, P4HA1, APP, RPL37, NRIP1, RPS24, CALM1, MACF1,
MBNL1, HIVEP2, GOLGB1, CRIM1, CLMN, IFIT3, ARIH1, HNRNPA2B1, NAMPT, TGM2, DSPP, TAOK3, B4GALT5, AKAP13, RAPGEF2, LDHA, RPL38, BOD1L1, USP53, S100A10, RPS12, ZSWIM6, RPS23, RPS27, JAK1
